Organism: Homo sapiens
Source: Harmonizome dataset LINCS L1000 CMAP CRISPR Knockout Consensus Signatures
Set type: gene perturbation
Association: gene-gene associations by differential expression of gene A following perturbation of gene B
Measurement: gene expression by L1000 assay

Increased expression (250):
RPS4Y1, SELENBP1, IGFBP2, STMN2, PITX3, TMPRSS4, CAMK2N1, SNAP25, AOC1, BEX1, PTGER4, CXCL1, ENPP2, EMX2, GJA1, S100A9, PTGS2, WNT5A, MXI1, NTS, IFI27, VSNL1, VEGFA, RGCC, ACKR3,
CA12, ALOX5AP, ASS1, CCL20, KDM5D, GPX2, STC1, CLCA4, PRAME, IGFBP4, PI3, EIF1AY, CSRP2, SERPINB4, MAOA, FCGBP, NETO2, CST7, CXCL8, SLC4A4, CFD, FKBP1B, ADAMTS1, DIPK1A, C14orf132,
ENO2, RGS4, SERPINB2, ZIC1, HNMT, EGR3, AUTS2, FIS1, COXFA4L2, SELE, STC2, FXYD3, NDRG1, BCL11A, PALLD, PPP1R13B, TUBB2A, KRT13, KLK11, KLK10, NELL1, SLC16A1, DEFB1, CXCL3, MAB21L1,
PLPP3, TOX3, BST2, HSD11B2, CSTA, NMD3, HILPDA, CEBPA, GRB7, ABCG2, TFF3, SMAD3, HBB, BCL3, SEMA3C, PENK, PLAT, RGS10, DHRS3, SPON2, CFDP1, LAMA4, CD248, CEACAM5, TMEM176B,
SERPINB3, IFIT1, ESR1, HOXB7, IL1RN, SLC7A1, PLBD1, OSR2, SORD, GATA2, CEACAM1, HOXB6, MMP10, ETHE1, MPPED2, PLCB1, NRCAM, S100A14, MX2, CX3CR1, ROBO1, HCK, ADGRL2, PPP3CB, ARL4A,
XCL1, RASGRP1, CRIP1, CD69, BIRC3, COG7, GPR183, MAB21L2, AK4, SPARCL1, PRKAR2B, NEBL, GPM6B, ACOT7, CD83, HOXB2, NEO1, TICAM1, PTPRO, MYB, CASP7, ALDH1A2, CXCL14, CNN1, SLC2A1,
GRIA2, NEFH, TIMM9, SYT1, LAMP3, LSM8, CCL4, ADM, CRABP2, CXCL6, XAF1, OLFML3, INA, SLC6A8, APLP2, DDX60, RIMS3, CYB5A, PIR, GPM6A, TBC1D9, COL4A5, SLC14A1, EHF, SIAH2,
ALDH5A1, DLD, C1orf54, PTHLH, CD3D, FGF9, S100A12, MEIS1, IGFBP6, SERPINB6, IMPDH2, GPRASP1, GSE1, VWF, RB1, ARHGEF3, UQCR10, BCAT2, LY75, PTDSS1, HPGD, MID1IP1, PPDPF, EYA2, GALNT12,
RNH1, CRYBG1, VCAM1, TMPRSS2, S100A8, LY6D, NOTCH3, RAMP1, RNASET2, RAPGEFL1, CCL5, TAC1, ACP3, MMP12, ITGB2, SST, CHEK2, CCNG2, XK, TRIOBP, IFI6, SERPINI1, SPINK5, KLK6, RAB25,
PHLDA2, TCAF1, DDT, IRF8, NCAM1, DUSP2, GREB1, INTS8, TWIST1, COLEC12, BACE1, RHCG, TGM2, FBLN1, CD177, PFKL, SELENOP, PCGF2, COL6A3, RNASE6, TMOD1, CDK14, IFIH1, CALB1, SATB2

Decreased expression (249):
PCNA, STK10, GNAS, KRT7, CASP10, MAP7, CCN2, WASHC4, PXDN, MAGEA3, DAPK1, SNRPB, SCGB2A2, BGN, SIRT3, PLAAT3, SERPINE2, COL11A1, CKS2, COL10A1, TYMS, EPCAM, GNA11, HSPA1A, ALDH2,
BLTP2, TNIK, COL2A1, WIPI1, ABHD4, LPIN1, FAM222B, ANXA3, DHRS2, CD320, GNAO1, HSPA6, PLXNC1, CCP110, MZB1, CADM1, TLCD3A, NT5DC2, KRT18, ERG, HS2ST1, BRD2, MACROH2A1, TSPAN13, CPB1,
CD55, MAGEA12, VNN1, ARHGDIB, COQ8A, TAGLN, ARHGAP29, STAG3, LTF, YTHDF1, MEF2C, NKX2-1, CDS2, ZBTB20, ID2, NKX2-2, CCND2, PXDC1, MAGEB2, ARMCX3, SIK1, HHEX, PCDH9, TIMP1, ALDH1A1,
KRT81, SHMT1, TM4SF1, PNKP, TRAM1, XIC, NTM, ELK3, ITGBL1, PLIN2, CDCA4, ATP8B1, CPS1, ERGIC2, ID1, DHCR7, ZBTB16, PDLIM5, TTLL7, DUSP6, DCHS1, DDX21, CHMP6, CLTA, MTF2,
IPO9, PRR11, PON3, RFTN1, ABHD6, TMEM230, CRHBP, KIF14, PLAAT1, MERTK, LIPG, PRKAR1A, LMCD1, RAN, MFAP3L, MRPS2, ARMCX1, TPD52, PNPLA6, G6PC3, HACD1, SFTPB, PLXND1, ARHGEF7, ST3GAL5,
DSE, FRZB, PSMD11, HAVCR1, MYL2, SFTPD, NOP2, DDX39A, SLC20A1, FADS3, SLC31A2, GLS, ADGRF5, KANK1, ELN, PDK4, NOP56, INHBA, LYL1, NDUFB6, CENPU, PAWR, IPO13, TOMM34, DDRGK1,
DNTT, C1orf56, PWWP3A, PLEKHM1, KPNA2, C11orf24, CCNA2, IDH3B, PERP, ZMYND8, TACSTD2, MNAT1, CTSE, FEN1, RUFY3, SC5D, FBLN5, SEC61B, CHKA, STAT4, HOPX, RIN3, P2RX1, CCDC92, SCGB1D2,
CLCN4, SFPQ, MAP3K7CL, SPINK2, SPINK1, SCN3A, STAB1, INAVA, THBS2, VPS37B, KIF5B, HYI, MOK, FXYD5, HMBOX1, CSRP1, CTNS, PSMD2, PDLIM3, CHPT1, KLHL41, NDE1, FKBP1A, ALOX5, RBM26,
MAN2A1, ZNF160, AMZ2, LDOC1, CILP, RGS1, VTCN1, KLF6, SERHL2, C9, CCL21, KCNS3, GOLT1B, KIF16B, GRB14, TMEM45A, SOX10, FHL1, SSX1, HIP1R, CD163, IVD, ANKRD1, COBL, MAP3K3,
TIMM22, ABCA8, VPS35, SORL1, PPP1R26, FBXL12, VAMP8, NELFCD, FST, CLU, RASSF2, UAP1L1, KDSR, GRHPR, ANKRD6, TNFRSF17, MYO5C, GOLM1, COPE, HELLS, NPM1, ETS2, TNFSF4, NUDC

Set: MAPT
microtubule-associated protein tau. This gene encodes the microtubule-associated protein tau (MAPT) whose transcript undergoes complex, regulated alternative splicing, giving rise to several mRNA species. MAPT transcripts are differentially expressed in the nervous system, depending on stage of neuronal maturation and neuron type. MAPT gene mutations have been associated with several neurodegenerative disorders such as Alzheimer's disease, Pick's disease, frontotemporal dementia, cortico-basal degeneration and progressive supranuclear palsy. [provided by RefSeq, Jul 2008] (NCBI Entrez Gene Database, 4137)
Link: https://ncbi.nlm.nih.gov/gene/4137
